Organism: Homo sapiens
Source: BioGRID ORCS
Library: Avana (CRISPRn, knockout, Cas9)
Format: Pool, negative selection
Genes scored: 17670
Analysis: CERES
Hit criterion: Score.2 (FDR) < 0.05
Study: Meyers RM (2017), PMID 29083409

Hits (1959):
RAN POLR2L RPL37 POLR2J RACK1 BUB3 PSMB3 ATP6V0C PSMB6 YARS2 EEF2 SPC24 SS18L2 SNRPD1 RPL12 SNRPB TBC1D3C CDC45 TXNL4A WDR82 YRDC MARS2 VPS25 SNRNP25 SNRPA1
RUVBL1 PSMD7 CDCA8 SARS1 RNPC3 RPL23 RPL4 LRR1 CYC1 CDC123 FAU FARSB NCBP2 MRPL33 DPAGT1 ESPL1 PSMA3 MED30 SCAP SRSF2 RPL9 ATP5ME SNAPC5 UTP4 NCAPG
PCNA RRM2 KIF11 CDK1 CCT3 ARMC7 LONP1 RFC3 ATP6V1F SF3A1 SNRNP200 CHAF1B THAP1 AIRIM NIP7 DONSON PRELID1 RPS20 PSMA6 MRPL57 CDC16 PAFAH1B1 SRSF7 PLK1 SNRPD2
ATP6V1B2 PELO RNGTT PSMA7 COPS6 RPS13 SNRPF TRMT112 HSPE1 PUF60 EXOSC8 POLR1C SNAPC2 MMS22L SNRPE AFG2B MRPL21 CDK7 UBE2M DNAJC17 YARS1 WDR43 ANAPC11 POLR2I MRPL53
POLR3K PDRG1 RPAIN GINS2 INTS6 ETF1 PFDN2 SF3B5 DBR1 INTS3 NFS1 RPL10A HARS2 PSMD14 KPNB1 CCT4 U2AF2 COPB1 EIF2S1 TAMM41 CENPW LUC7L3 MED11 DDB1 SF1
SF3B4 EIF3G PRPF38B PHF5A HNRNPC SFPQ CIAO3 DUT SMU1 XAB2 BUD31 DAD1 RUVBL2 PSMA1 RPP21 HNRNPK POLD3 RPL19 CENATAC SUPT6H ARL2 DHX37 ELOB GEMIN5 MRPS11
PPWD1 RPS16 RPS11 RPL11 HAUS1 ZMAT2 ZNHIT2 CHEK1 ATP6V0B CHERP PMPCB RRM1 SNAPC1 SNRNP27 SDE2 PRPF8 PSMB4 POLR2D INTS11 AARS1 COX7C MYC MIS18A RFC2 DTYMK
LSM2 CDC23 PMPCA DHX15 SLC7A6OS GPN2 RPS9 TIMELESS TIMM10 NEDD1 POLR3H DDX49 RACGAP1 SF3B3 NACA COPG1 PCBP2 TTC27 KIF23 NUS1 TRRAP CFAP298 RPL8 CDC20 PRPF19
EIF3CL RPS19 SAP30BP RPL27 TOMM22 RPAP1 PET117 RPS28 ANKLE2 BRF2 POLR2A PSMG4 INCENP HNRNPH1 PCBP1 DYNLRB1 CDC5L TAF6 ATP2A2 RABGGTA CHMP6 CHMP2A RPA2 CLTC POP5
MARS1 PSMA5 MDN1 NDUFB10 TCP1 RBM8A SUPV3L1 MRPS23 POLR2E POLR3A TAF1C KARS1 ST20-MTHFS GTF3A RPLP2 UQCC2 CPSF4 WDR75 TBCB PSMD4 SOD1 GPN3 EIF6 SF3A2 CDC7
NDUFC2 NOC3L NDUFB6 PSMD6 EXOSC4 MASTL SSU72 XRCC6 EIF5 RBM25 VCP GINS1 CRCP OSGEP RPL32 TBC1D3H RRS1 DNAJC9 SON ZBTB11 DNM2 PPP4C CHCHD1 EMC3 MAK16
YKT6 SMN2 COA7 TOP2A RPS15A ATL2 PRC1 USP5 SRBD1 MRPL41 FOXD4 GRPEL1 CNOT3 XPO1 PSMB5 PRPF31 ADSL RBM22 EARS2 RPA1 ATP6V1A MRPL16 DDX56 HDAC3 WDR18
EFTUD2 NUDT21 H3C15 NOTCH2NLA NOL10 GSPT1 DYNC1H1 HNF1B NSF SNU13 WDR74 RSL24D1 DDX27 CTCF VHL RPL7A POLR2C MRPL4 ATP6V1G1 SMG6 NELFB HSPA9 PTPN23 MTREX EXOSC6
MRPL15 UBL5 PAM16 UBE2N RPS6 INTS9 BUB1B NEDD8 WEE1 CENPK PSMB2 RPL17 TONSL C1QBP VARS1 SRP14 TAF8 GUK1 TUBB ARCN1 SYMPK RPL31 DHDDS CRKL MRPL10
POLE2 VMA22 CDAN1 EIF3A LSM7 KIF18A RAD9A CHMP5 RPS27A MCM7 NOP58 PHB2 NUP93 ECD IARS2 CIAO1 EIF3E CMPK1 HAUS5 WBP11 CNIH4 MED8 RPLP0 DYNC1I2 UTP15
DHX33 SAP18 MRPS9 SUPT5H POLE MRPL17 RPL14 MRPL49 ACTR2 SLC30A9 TUT1 CDC27 PDE12 UTP3 CCNA2 ELP5 GMPS POLR2B HINFP PRPF38A MTG2 XRN2 BOP1 SBDS ROMO1
ATP1A1 SRSF3 MRPS34 PSMC5 CIAO2B MRPL46 MAT2A TINF2 ANAPC2 PCF11 YJU2 MRPS21 NDUFA8 IMP3 CSNK2B CPSF1 RPL24 EIF4A1 MRPS24 ZNF830 SYS1 EIF3F PSMA2 COQ4 MRPL34
SNRPC SMG1 MRPL38 COPA TBCC LYRM4 H2BC11 TARS1 COASY RBM39 HMGCR TMED7 RCC1 TXN MRPL43 COPB2 NXF1 DTL MTBP CUL1 WDR5 NUP85 MRPL18 ZPR1 PDCD11
SASS6 PDCD2 DDX55 DDX41 CRNKL1 YPEL5 MICOS10 RBM48 UBTF UQCC3 SPC25 MVK NDUFB4 ESF1 RPS17 MRPL20 EIF2B2 EIF3B KANSL3 RPL35 NOL9 RPS8 RPS18 EIF4A3 LRPPRC
ATP5F1D TFAM URB1 RNPS1 NDUFAB1 FAM86B1 U2AF1 WDR7 CCNH NDUFS5 RPS29 NDC80 GTF2A2 FMC1-LUC7L2 GTF2E1 ALDOA MED6 CHAF1A MRPL14 EIF3D PPP1R8 ORC6 TRIAP1 SENP6 DDX23
ELL RPL3 PAK1IP1 PELP1 SF3B1 SEC13 RPUSD4 PSMD3 WDR55 CYCS RPP40 PPP1R2 ANAPC4 THOC7 EIF2B3 LSM8 DDX42 TRNT1 MRPS5 PSMG3 GPN1 VIRMA KRABD5 ACTL6A TARS2
COPS5 SRSF1 BYSL TP53RK SMC4 ATR C6orf136 SNW1 GMPPB SAE1 PSMA4 TANGO6 CCT2 WDR77 PMF1 NOP9 NUP133 NOC4L LARS2 UQCC1 RPL27A HAMP NDUFA2 NIFK AARS2
INTS4 ZNF207 RPL7 SART1 COX17 ATP5F1E RAE1 RBBP6 FBL ECT2 CTNNBL1 UQCRC2 GINS3 RGPD6 MCM2 TUBGCP2 NDUFAF1 BMS1 NOP16 SLC2A1 CDT1 CTDP1 RRP12 NDUFAF3 JAZF1
UPF2 PRMT5 SBNO1 TPX2 RPL18A CEP131 ALG11 MRPS26 RPN2 TRAIP NOP56 DDX54 FARS2 SMC3 PWP2 DHODH RAD51D HNRNPM ZMAT5 PRIM1 URI1 NUTF2 RPS25 SNAPC3 PLA2G10
RMP64 NXT1 MIS18BP1 SMC2 ATP5F1B FCF1 RPS3A CDK9 NUP205 NRF1 CCDC86 WDR12 IARS1 CARS1 SSRP1 DNAJA3 MRPS18B TNPO3 PPIH PABPC1 MRPS6 NUP43 CACTIN RBM14 AQR
NAPA EEF1G OIP5 RPS12 ALG2 RBBP5 AFG2A COX18 AURKA MPHOSPH10 VPS41 NMT1 ISCA2 DMAP1 SF3B2 TSR1 PPAN CLNS1A PFDN6 HSPA5 METTL16 PABPN1 CKAP5 CDC37 UQCRFS1
TYMS SYF2 H2BC13 ERH POLR1A EEF2KMT MRPS31 RUMY2 MRPL40 UBC PFN1 CHD4 POLR2K PRPF3 INTS7 RAD21 XRCC3 CIAPIN1 LETM1 IK MRPL27 SNAP23 MRPS30 RARS2 SPOUT1
SF3A3 NDUFAF7 HEATR1 MRPL12 UQCR10 DDX47 ZNF559 RPL18 RRN3 NDUFAF8 RBBP8 SRSF11 NARS1 HARS1 RSL1D1 KRI1 PTPMT1 WDR3 HNRNPU DHX8 NMD3 PPP1R10 NOP10 INTS5 CHORDC1
NFYC BUD23 PRMT1 EPRS1 CHCHD4 ATP5F1C MIPEP AHCY PSMD1 SEC61A1 ALG14 DCTN2 BRD4 CCND1 FAM25G TWNK MYBBP1A CPSF2 ZNG1B NPIPA1 SLC39A7 PSMC3 UBA2 POLR3E KRR1
ATP5MF NCBP1 VPS51 SLC25A3 BIRC5 TTI1 RPL13 RBM28 MCM5 GARS1 ZNHIT3 RPS24 POLG2 EBNA1BP2 UMPS CS BRIX1 RPL6 COX5A PHB1 TBL3 UQCRH PRELID3B TIMMDC1 SRFBP1
NOL6 CDC6 COX5B TICRR CWC22 UFD1 TSPYL5 MTPAP HYPK IPO13 RPP30 TRAPPC3 RPN1 CSTF1 TPR NAA15 MRPS12 EXOSC2 NDUFB7 MRPS16 TOP3A AAMP UPF1 CEP43 LTO1
EIF1AD POLR3B NDUFA6 DNM1L PRKRA PPIL4 PCID2 MRPL13 GEMIN6 RPL38 UROD RPS3 FNTB POLR1F NDUFA11 CINP POP7 CHKA THOC3 MTOR MAD2L2 CDK11A TPP2 VPS18 MRPS7
COX4I1 RPL23A IPO9 SEH1L COX15 TOMM40 STIL SPCS2 LSM6 MRPS28 IBA57 PRPF6 RIOK1 BRD2 GTPBP4 CNOT1 PSMC2 PGS1 EXOSC1 CENPA GTF2B GTF2H4 GRSF1 TRAPPC8 ZC3H18
USP8 REXO2 SNRNP70 UQCRC1 NDUFS8 ZNF492 RPIA HMGCS1 NOP14 RANGAP1 METTL3 DARS1 MED26 NSMCE3 H2BC4 TUBG1 SPCS3 KTI12 GTF3C1 EEF1A1 NDUFS1 CSE1L POLR1B AURKB CDK2
IMP4 RPUSD3 ATP6V1E1 VPS28 OTOP1 PSMD11 GGPS1 RNMT EIF3M NLE1 TAF5 NUDT4 RPL7L1 PKMYT1 RPL5 NVL NELFA EXOSC10 FIP1L1 DDX10 ARGLU1 NELFE SHQ1 SNF8 CPOX
SCNM1 TAF7 NUP88 WNK1 ABCG1 PSMD12 NAE1 VPS13D TRAPPC1 PRORP EP400 INTS1 CCNB1 MLST8 CENPN TRAPPC4 PTPA RAD51 BRF1 WARS1 RPL26 GPS1 RPLP1 UBE2I OR4F4
TSFM PSMC6 GBF1 RPA3 MNAT1 NOL7 MYBL2 TGS1 HAUS4 MVD TAF10 GFER TUBGCP5 MRPS10 TUBB8 NUDC ISCU TERF2 DHFR EIF5A RPL15 DMAC1 ISY1 SNIP1 NRDE2
KRTAP5-7 SNRNP35 MRPL35 SNRPG ALG1 DR1 ELAC2 SEC16A POLR2G METTL17 SLU7 SRP54 DCTN1 UTP20 MRPS22 PNPT1 DDX59 TBCA RBM17 CAPZB MCM4 NDUFC1 UBE2S BANF1 AQP7
GTF2F2 SCFD1 TACC3 RPAP2 COX11 RPS14 TTI2 POLR3F PTCD3 NFKBIE KANSL2 RTF1 ILF2 ACTR8 DCTN6 SMG5 NPLOC4 CDK4 DCTN5 RAD51C PSMD13 RABGGTB NBPF11 H2AC20 DNAJC11
HYOU1 RPE FEN1 USP36 CLP1 IPO7 MALSU1 DDX6 DCTN3 DLD NCAPD2 DNAJC8 TMEM258 STX5 MRPL32 FGF10 ANKRD20A2P SACM1L EIF3I EXOSC7 SEC63 MRPL28 PAGR1 TMSB10 EXOSC5
PES1 FERMT2 ERAL1 VMA12 UQCRQ PPARGC1B THOC1 RPS5 EIF3H ELP6 MRPS14 PI4KA GGTLC2 MED17 WWTR1 GOLGA8K CPSF3 GINS4 POLD1 RPS27 SDHC SDHD DHPS DHX9 DDX51
AFG3L2 NOB1 GTF2A1 TFRC ZNF468 RBX1 COG3 POTEG ERCC2 GRWD1 PRPF40A MRPL19 KIN SDHB CENPE COPE NAA50 RPTOR NDUFA10 POLR2H CDCA5 PSMG1 MFAP1 MRM2 ARGFX
WDR24 MFN2 SETD1A NAMPT NBAS GET3 SNAPC4 OR1E2 MRPL39 QARS1 ABCF1 CSTF3 STAT5A MRPL1 DDX24 DENR DNAAF10 PPP4R2 CCAR1 CMTR1 RBM19 SRRM2 POLA2 EMC4 PLK4
LIAS CDC42 POLR2F NOP2 RBAK-RBAKDN COQ2 COX6C RIOK2 HIRA WDR73 LSM3 EMC7 NAA20 PDCD6 SLC25A26 PGD AKIRIN2 WDR46 MRPS18A RPL36 THAP11 GATC ATIC CCDC59 NDUFB2
HSPE1-MOB4 ILF3 TFB2M NAT10 ACTR6 CCDC174 SMNDC1 NUBP2 AURKAIP1 UBAP1 SARS2 GLE1 NAF1 RPP14 H2AC13 SCD XPO5 TICAM2 TUBGCP3 H3C13 INS NDUFAF4 PTK2 TSEN54 VPS33A
FBXO5 MRPL24 MCM3AP PHAX EWSR1 UBA3 NDUFS2 WDR25 MRPL3 RFC5 LRRC37A3 PARS2 FNTA DDX18 NHP2 PRPF39 OGDH ZNF442 POLG DEK MRPL55 PDCD7 CFDP1 DDOST WDHD1
PPP1R11 COPZ1 RMND5A PPA1 SIN3A CCT5 NUCB1 SEM1 TEX10 CEBPZ PPP2CA SRRM1 ZC3H8 ORC1 QRSL1 ZFP90 PPAT COXFA4 MYADM TMA16 ALG1L1P GNL2 DSN1 HIGD2A NSL1
MED28 DPH3 BORA SUGP1 RCC1L LSM4 ANKRD11 SUGT1 PPP1R12A RPS15 MRPL9 NRBP1 STRN YEATS4 HJURP NIPBL ZNF676 MRPL36 ACTR1A SRP72 SKP2 CFD IPPK ESS2 GTF2H2C
NCAPD3 FASTKD5 PAF1 DHX16 KLC2 CENPT TMED2 GAPDH NPEPPS PYURF NDUFB9 SOD2 MED18 NDUFB8 NUP160 RPL37A EIF2B5 GTF3C2 ALYREF PSME1 SRCAP RPS23 FDXR BCL2L1 GTF3C4
PIK3C3 RHOQ NSA2 NCAPG2 SLC39A5 MAU2 DOHH YY1 GFM1 THOC5 729574 CCNE1 MRPL50 EXOSC3 MED4 PSMC1 DDN DARS2 HAUS6 NPAT COPS8 KRTAP4-2 PPP1CB CFLAR SUPT16H
AHCYL1 RPP25L TRNAU1AP SGF29 TIMM44 CUL2 SNUPN RPL22L1 RPS2 TUBGCP4 SNRNP48 BRCA2 SNRPD3 H2AC4 COPS3 HNRNPL LENG8 PFDN1 NMNAT1 CTU2 STX18 TUBA1C PRPF4 NDUFB3 HSPD1
MKNK1 MED29 SDHAF2 PDAP1 MCM6 VMP1 DLG1 CDC40 PTCD1 GNL3 SREBF1 YBX1 TBCE CFL1 NCKAP1 TRIT1 PKM RABIF RTN4IP1 GEMIN4 TMEM242 MBTPS1 CPNE7 DIS3 DHX38
PPP1R7 ARIH1 BANP DDX20 NOM1 UTP23 MRPL48 ISG20L2 GTF2H1 GTF3C6 ZNF284 PAXBP1 HS6ST1 TRUB2 HECTD1 SGO1 PPIL2 COX10 UBE2C PRRC2A MRPL37 MOCS3 TPT1 GAK COPS2
P3H1 ZFC3H1 PSMB1 ACIN1 TRAPPC11 POLRMT KAT8 ELP1 MCM3 MRPS27 TTF2 NFYB WBP1 ATP5PO SNRNP40 SPATA31A6 FPGS MED19 ZNF217 KAT5 TIPRL NOPCHAP1 VARS2 MIS12 DBF4
PSMD8 CAD AHCTF1 CHCHD2 MRPL2 KDM2A TIMM13 TPI1 MEPCE WDR1 USP7 CWF19L2 POLR3C MRPL45 TEDC1 ADRM1 ZNF14 ASH1L EEF1B2 ARRB1 METTL14 PTBP1 EMC1 STUB1 NUP155
ST20 GALP TOPBP1 DDX11 LSG1 ZNG1C CARS2 BUB1 ARPC4 ANAPC15 EPN3 AGAP6 SURF6 PIGB RFT1 PNKP TMEM127 PPP2R3C PAX8 RPAP3 NDOR1 PPP1R15B THG1L ATP5PB PAXIP1
PDF PYROXD1 ZNF574 RPL17-C18orf32 EFL1 FTSJ3 NBPF3 TBCD IFITM3 NBPF15 FRG2 POLR1E MST1 CCT6A EIF2B4 SEC61B SDHAF1 FOXL2 LTV1 NPIPA5 ZNG1E FAF2 ZNF816-ZNF321P CLUH MECOM
PSMD2 ANAPC5 PPA2 MRPS18C XRN1 CEP192 CENPH GCN1 LINC03124 TIMM23 TELO2 CRLS1 NUP62 ZNF133 MZF1 ELP3 EP300 TLN1 GSTT2B KATNB1 DDX28 UTP18 NHLRC2 TRPM7 BCLAF1
RSRC2 CHTF8 GAR1 NOLC1 INTS8 U2SURP ATP5F1A POU5F1B NUF2 COX6A1 SRPRB PFAS RTCB RPS7 MED22 EIF4G1 SART3 KCMF1 RBBP4 POLR3D ZNF253 NUP153 MED9 H2AZ1 FXN
COQ7 TTC1 CCT8 TAF4 CD2BP2 COA3 ARID2 UBR4 ZNF407 GTF3C5 MAX MMS19 TSEN34 SRSF10 MRPL44 RNF8 TRAPPC5 DCLRE1B MRPL23 RRP7A RPL41 EXOSC9 GOLGA6L10 HMGN2 GEMIN7
H2AC18 ICE2 CYP27B1 PPP2R1A OR7D4 NOA1 DDX19A H2AC12 NOC2L VPS35 EXOC4 PDE4DIP ARFRP1 RPRD1B RBM42 ABCE1 COPS4 PPY MRTO4 LOC7795 COG8 ATP5PF NSUN4 COA6 H2BC18
GOLGA6L1 PALM2AKAP2 OR2T5 MRPS2 SEPSECS RNF168 PPM1E WDR54 RINT1 TTK CENPX PDCD6IP ACD TMX2 GTF2H2 C1QTNF4 SETDB1 FPGT-TNNI3K NOL8 H2BC14 PCYT1A NUP54 OR1J1 SLBP NDUFA5
PDCD5 SET EXOC8 CENPC TMEM82 TMED8 EIF2S2 ZNF317 GJA3 ZNF593 TARDBP VPS45 FLOT1 MOG CBLN1 ZBTB35 CNOT2 MSRB1 HNRNPR NOL12 ELOA3BP GTF2I MRPL58 TMEM41B IFITM2
NUP107 ACAD9 POLD2 PSPC1 RPF1 ZNF382 GYS1 RBFA RRP15 TAF6L FARSA RNF4 TOMM20 TIMM29 KMT2C TROAP MTRNR2L8 KCTD10 TSEN2 MAGOH DAP3 WRN BRK1 MRPS25 SCO1
SRSF6 PDSS2 TRIM49C NDUFS3 UTP11 OGFR WTAP C16orf86 CDIPT MTERF4 PLRG1 POLR1H TXN2 MRPS35 TIMM9 HOXC10 PTAR1 IPO11 TCERG1 DERL2 GMNN AP2S1 MCL1 ZNHIT6 ZNF511
H2AX TRNP1 PABIR1 RNF40 LCE1C CTPS1 PLEKHN1 AATF GATB RTF2 CHLSN POGZ MAD2L1 TEDC2 TFDP1 BCS1L NDUFV1 OLFML3 NAA25 RCL1 SMARCB1 GRB2 CCDC144NL RSAD1 ITGB7
NUBP1 HAX1 RBMXL1 MAEA HECTD2 OR2T3 CDC26 ASB4 OR1D2 GOLGA6B OR2M3 SCO2 SRRT USE1 PHF12 PLGLB2 PIGS UQCRB UBE2L3 SURF1 POLQ OSTC YJU2B MIMS1 URB2
CCDC137 DNM1 GPR61 RANBP3 NDUFB5 NCAPH GTF2E2 MDH2 OR2T29 STON1-GTF2A1L TADA1 ATP5MG RREB1 H2BC6 MTG1 ECSIT SKA3 NFATC2IP ZNF692 DIDO1 SEC61G RAC1 RBSN MED20 WDR70
PMM2 EIF3J BAP1 PTDSS1 RFC4 ADAT2 GART SMARCA4 MT2A ESPN GATAD2A ZNF254 MIOS ZNF506 COX16 ELMO2 DPY19L2 TIMM22 TERF1 ANAPC13 SLC25A25 USPL1 VKORC1L1 COMMD8 NUP98
URM1 FDX1 LAMTOR4 SPDL1 NDUFV2 KRT10 XRCC5 DICER1 C2orf68 EIF4E STX4 ATF4 PPP4R3A RAB18 USH1G UBR5 BBLN SRPRA RNF26 KRT8 PRR7 LTB4R2 SKP1 MINDY2 UFM1
RPSA OR4N2 IFT70A MRPL51 LSP1 MRPL22 TRA2B RPS19BP1 NUP214 PNN H4C12 GARIN5A NBPF6 C19orf53 ANAPC1 EIF4B TAF1B NME6 SF3B6 RPF2 UBE2D3 GTSE1 CCNL1 TOMM70 LARS1
ABT1 FECH RTTN WDR83 TRPV3 PYM1 PEX11B HAPSTR1 TUFM PSMG2 ATP1B3 POP1 TAF1D ATRIP PPIL1 SPDYE2 ARSB SLC7A5 EAPP TUBGCP6 TAF2 SPTSSA HMBS TIPIN AP1G2
PREB IDI2 CLASRP CADM4 TRAF2 DLST BUD13 CYS1 NDC1 USP39 MRPL47 SRP19 HAUS8 KRTAP5-9 TBP UBE2H H2BC21 E4F1 RANBP2 TKT DXO NPIPB5 ACACA RAB7A ZBTB17
PPIE IGSF5 DDX19B UBQLN4 BCAS2 VWA1 MSTO1 NAPG BARD1 SLC35B1 WHAMM FAAP20 RICTOR BTBD9 MRPL54 MGAT1 DNAJB1 NRAS ZC3H13 CDC73 ATP6V1H FAM120A2P NSD1 SLC1A5 SIGLEC14
ACSL3 TMEM208 E2F6 MED21 LOXL3 SFSWAP UQCC4 REV3L CPSF6 BRCA1 CYP2A13 FAM32A TIMCC EXOC5 ZCRB1 PPM1J DRAP1 RARS1 RPL34 CHMP3 PWP1 METTL1 EEF1AKMT3 STRIP1 EMC6
SRP68 YEATS2 ENKD1 AGAP5 HMGA1 NPIPB6 SACK1E C9orf78 OR4F16 MATK MYO1H LAMTOR2 NSMCE1 ARPC3 HSD11B1L SDHA SLC7A1 EXOC3 MZT1 UXS1 WARS2 RRAD TAF3 HGS GADD45GIP1
TXNL4B CHTF18 IMPDH2 YAE1 RBM4 MEX3A STRAP HAP1 SMAGP CPAMD8 H2BC3 IYD ICE1 SHARPIN SAP130 TSC2 H3-3A SAMM50 FIS1 NDUFA9 TM7SF2 ASF1B PPAN-P2RY11 NUMA1 RHPN1
SIMC1 H1-4 KNL1 RAD17 PRODH2 ZNF638 UBA5 GFPT1 PNO1 LURAP1L SMG7 ZNF763 GNB1L MAP2K2 NUCLEOLIN CTR9 BCAR1 NPM3 AK6 EIF2B1 COX19 OR11H1 NPM1 DPM2 EEF1E1
TPM4 COL11A2 EIF4E2 MARCHF9 ANP32E PPIA PUM1 CACNB3 USF2

Screen: Cell-essential genes in HEC-59
To identify gene hits at an FDR < 0.05, ORCS estimated FDRs for the CERES Avana dataset using customized gold-standard positive and negative sets of genes. The custom positive set included genes essential in at least 90% of cell lines in both the CERES Avana dataset (PMID:29083409) and the 10 lines included in Bertomeu et al. (PMID:29038160). The custom negative set included genes essential in zero cell lines from one of the two datasets and in <=10% of the other dataset.
Cells: HEC-59 (Endometrial Cancer Cell Line)
Setup: Timecourse, 21 Days
Phenotype: cell proliferation
